Organism: Homo sapiens
Source: Enrichr library RNAseq Automatic GEO Signatures Human
Set type: genes differentially expressed between conditions of a GEO RNA-seq study

Up-regulated or higher (250):
ABCC3 ABCC5 ABHD14B ADAM7 ADAMTS17 ADCY2 ADD3 ADGRF1 ADRA2C ADRB2 ADSS1 AGPAT1 ALDH2 AMIGO2 ANTXR1 AQP3 ARG2 ATP1A1 B9D1 BACH2 BAMBI BBS12 BFAR BMERB1 BROX
BTG2 C14orf93 C1QTNF1 CA11 CA4 CACNA1G CADM1 CAMK2N1 CBX7 CCDC28A CCN3 CD24 CDH26 CDK18 CDK9 CERK CFAP90 CITED4 CLIP2 CLSTN2 CNTFR COL18A1 COL6A1 COL6A2 COLEC12
CORO6 CROT CRYM CTNNBL1 CTSH CTTNBP2NL CYB561A3 CYB561D1 CYP2J2 CYP4X1 CYRIA DHFR2 DNTTIP1 DSTN DTX3 DYRK1B DYRK3 EBAG9 EEF1A2 EFNA1 EGFL7 ELAPOR1 EMILIN3 EPHB4 ERBB2
EYA2 FADS3 FAM124A FAM234B FBXO31 FOSL2 FRMD4B GATA2 GDAP1L1 GLI3 GLYATL1 GRAMD1C GRAMD4 GRB10 GRIA2 GSTM2 GTF2IRD2 HACL1 HSD17B4 IRF6 IRX2 ITPK1 JAM3 KAT2A KBTBD3
KCNB1 KCNG1 KCNH2 KCNJ3 KCNQ4 KCTD17 KLF9 LAPTM4B LCP1 LHX6 LRATD1 LRRC4 LYPD3 LYRM9 MAGI2 MAN1C1 MAP7D2 MAPRE2 MARK4 MAST2 MAST3 MECR MGLL MICU2 MID1
MINDY4 MLEC MOCOS MOSPD3 MPP1 MPP2 NCALD NEDD4L NEURL1 NFATC2 NKAIN1 NMT2 NR3C2 NRP1 NTNG2 NUMBL ORAI3 ORMDL3 OTULINL OVOL1 OXTR PAK6 PALD1 PAX1 PCSK6
PGGHG PIK3IP1 PINK1 PKIG PLA2G2A PLA2G7 PLEKHG5 PLEKHH1 PLEKHH2 PLK2 PLPP1 PLPP3 PNMA6A PNPLA4 PPARD PPL PRAF2 PRKAG1 PRKD1 PRR15L PRSS3 PSD4 RAB25 RAI2 RAP2B
RAPGEFL1 RARG RASA4 RASSF10 RCAN2 REXO2 RNF43 RNPEP RP5-1187M17.10 RTN1 RUNDC3A S100A16 SAMD11 SCG2 SCNN1A SDC1 SDC2 SERTAD4 SIAE SLC22A17 SLC2A12 SLC39A13 SLC3A1 SLC7A14 SLC7A8
SLC8A2 SLC9A8 SMIM14 SMTNL2 SND1 SNN SPCS2P4 SPEG SRCIN1 SSBP3 STING1 STXBP6 SUSD4 SYNGR1 SYTL2 TADA2A TAFA5 TBPL1 TEAD3 TESK2 TFAP2C TGM2 THG1L TLL2 TMEFF2
TMEM138 TMEM205 TMEM229B TMEM38A TMPRSS4 TOM1 TP53INP2 TRGC2 TRIB1 TRIM29 TSPAN1 TXNIP UGDH UNC5A VEGFB VIPAS39 WARS1 WNK4 ZCRB1 ZFTA ZHX2 ZMIZ1 ZNF503 ZNF853 ZNF865

Down-regulated or lower (250):
AC074141.1, ACP4, ACSL3, ADGRG6, AFF3, AGFG2, AGR2, AKAP5, ALDH1A3, ANO6, ANXA5, APOL3, ARHGAP18, ARHGAP26, ARHGEF26, ASPH, ASRGL1, ATF1, ATP2A3, ATP2B4, ATP6V1G1, B3GNT5, BAZ1A, BCAR3, BEND4,
BLM, BMPR1B, BRAF, C9orf152, CACNG4, CAMK1D, CAPN13, CARMIL1, CBFB, CCDC74B, CDC42EP2, CDC42EP3, CGNL1, CHDH, CHST2, CLDN1, CLDN8, CMTM3, CNKSR2, CNTNAP2, COL27A1, COL4A5, CORO2A, CREB3L1, CTD-2224J9.8,
CTNNAL1, CUX2, CXADR, CYP1B1, CYP4F12, DCLK1, DDR2, DIRAS2, DLAT, DPP4, DRD2, DSC2, DSC3, EFR3A, EGFR, ELOVL2, ELOVL7, EML6, ENC1, ENDOD1, ENOX2, EPB41L4B, EPS8L1, ETV6, FGD6,
FGFR1, FZD1, FZD5, FZD8, G3BP2, GABBR2, GALNT12, GALNT18, GALNT7, GDA, GFM1, GFOD2, GHR, GNAQ, GUCY1A2, HDAC7, HLA-DMB, HSD17B6, IFIH1, IFIT2, IKZF1, IL15RA, IQGAP2, KCND3, KCNG3,
KCNH8, KCNN2, KCTD12, KHDRBS3, KIF21A, KLHL29, KLRK1, L3MBTL3, LAMC1, LDLRAD3, LGALSL, LIN54, LIPG, LNX1, LOX, LRCH1, LUZP2, LYN, MACROH2A1, MALT1, MAOA, MAP2K6, MARVELD3, MBOAT2, MCC,
MCCC2, MGP, MICAL2, MTARC2, MYRIP, NCOA1, NEK3, NFE2L2, NFKB1, NIPA1, NLRP1, NOD1, NRCAM, NTM, NUP58, OSBPL3, P2RY1, PALS2, PBX3, PCTP, PDE6A, PDLIM5, PERP, PGCKA1, PHF14,
PIK3AP1, PKP1, PLCB1, PLPPR1, PLXNA2, PMEPA1, PPM1E, PPM1H, PRAME, PRELID3B, PRKACB, PRKCH, PRRT2, PRUNE2, PTGS1, PTPN13, PTPRK, PXYLP1, RABEP1, RAP1GAP, RAPGEF3, RASSF3, RCN2, REPS2, RHOJ,
RIPOR3, RP11-216M21.1, RTKN2, RUNDC3B, RYBP, SBSPON, SCIN, SDCBP, SEC14L2, SEL1L3, SEPTIN11, SERPINA1, SESTD1, SIPA1L1, SLC12A2, SLC1A5, SLC25A42, SLC26A2, SLC2A3, SLC36A1, SLC43A1, SLC45A3, SLK, SMAD9, SMPD3,
SOX9, SPDYA, SPIRE1, SPOCK2, SRGAP2C, ST3GAL6, ST6GALNAC1, STEAP4, STK26, STK39, STXBP4, STXBP5, SULT1C4, SYNE2, TBC1D30, TBXAS1, TESC, TIAM1, TJP1, TM4SF1, TMEM190, TMEM44, TMEM79, TMEM87B, TMPO,
TNFSF10, TNK2, TNS3, TOX3, TPD52, TPO, TPT1, TRIM68, TRPM8, TSPAN13, TTC6, TXNRD1, TYRO3, UAP1, UBE2E1, UNC5C, WDHD1, WNK2, WNT5B, YBX3, YTHDC2, ZC2HC1A, ZCCHC2, ZIM2, ZNF697

Gene set: Antiandrogens Arn-509 Castration-Resistant Crpc GSE95413 2
Study: GSE95413
